CPC012 A549 6H-BRD-K87909389-10.0
Homo sapiens, Enrichr library LINCS L1000 Chem Pert

Set type: genes differentially expressed after treatment with a drug or compound
Resource: https://clue.io/

Up-regulated or higher (95):
- MAPRE3 (microtubule associated protein RP/EB family member 3)
- CDC14A (cell division cycle 14A)
- ATP6V0A1 (ATPase H+ transporting V0 subunit a1)
- CNOT8 (CCR4-NOT transcription complex subunit 8)
- ALPK1 (alpha kinase 1)
- ING1 (inhibitor of growth family member 1)
- CD55 (CD55 molecule (Cromer blood group))
- CDK10 (cyclin dependent kinase 10)
- HMGN2 (high mobility group nucleosomal binding domain 2)
- WASHC3 (WASH complex subunit 3)
- RIPOR1 (RHO family interacting cell polarization regulator 1)
- PPFIBP2 (PPFIB scaffold protein 2)
- PTMA (prothymosin alpha)
- XK (X-linked Kx blood group antigen, Kell and VPS13A binding protein)
- ASCL1 (achaete-scute family bHLH transcription factor 1)
- NEU2 (neuraminidase 2)
- ITGA10 (integrin subunit alpha 10)
- ARHGDIA (Rho GDP dissociation inhibitor alpha)
- ZNF512B (zinc finger protein 512B)
- IFI44L (interferon induced protein 44 like)
- WFDC8 (WAP four-disulfide core domain 8)
- FEN1 (flap structure-specific endonuclease 1)
- ATXN2L (ataxin 2 like)
- TAF1D (TATA-box binding protein associated factor, RNA polymerase I subunit D)
- ZBTB24 (zinc finger and BTB domain containing 24)
- MAP2K2 (mitogen-activated protein kinase kinase 2)
- ADRA1A (adrenoceptor alpha 1A)
- NR4A3 (nuclear receptor subfamily 4 group A member 3)
- ACOX1 (acyl-CoA oxidase 1)
- C2CD2L (C2CD2 like)
- AAGAB (alpha and gamma adaptin binding protein)
- DNAJC6 (DnaJ heat shock protein family (Hsp40) member C6)
- TANK (TRAF family member associated NFKB activator)
- ILK (integrin linked kinase)
- CPNE6 (copine 6)
- KRT13 (keratin 13)
- G3BP2 (G3BP stress granule assembly factor 2)
- DICER1 (dicer 1, ribonuclease III)
- JUN (Jun proto-oncogene, AP-1 transcription factor subunit)
- AP2B1 (adaptor related protein complex 2 subunit beta 1)
- KIF5B (kinesin family member 5B)
- ZNF862 (zinc finger protein 862)
- INF2 (inverted formin 2)
- TM4SF1 (transmembrane 4 L six family member 1)
- NOS2 (nitric oxide synthase 2)
- ZNF821 (zinc finger protein 821)
- FKBP1A (FKBP prolyl isomerase 1A)
- TGFB2 (transforming growth factor beta 2)
- KRT4 (keratin 4)
- APOE (apolipoprotein E)
- CYP1A2 (cytochrome P450 family 1 subfamily A member 2)
- SHTN1 (shootin 1)
- CLOCK (clock circadian regulator)
- PPP1R7 (protein phosphatase 1 regulatory subunit 7)
- NCR3 (natural cytotoxicity triggering receptor 3)
- OLFML2B (olfactomedin like 2B)
- LIMCH1 (LIM and calponin homology domains 1)
- LHCGR (luteinizing hormone/choriogonadotropin receptor)
- NUP42 (nucleoporin 42)
- BBS4 (Bardet-Biedl syndrome 4)
- DOCK6 (dedicator of cytokinesis 6)
- KCNJ12 (potassium inwardly rectifying channel subfamily J member 12)
- KAT7 (lysine acetyltransferase 7)
- KRT12 (keratin 12)
- CPSF7 (cleavage and polyadenylation specific factor 7)
- NBR1 (NBR1 autophagy cargo receptor)
- PKIG (cAMP-dependent protein kinase inhibitor gamma)
- TIMM44 (translocase of inner mitochondrial membrane 44)
- SEC63 (SEC63 protein translocation regulator)
- IGF2R (insulin like growth factor 2 receptor)
- TGM3 (transglutaminase 3)
- EID1 (EP300 interacting inhibitor of differentiation 1)
- DPT (dermatopontin)
- PTGDR (prostaglandin D2 receptor)
- BCKDHB (branched chain keto acid dehydrogenase E1 subunit beta)
- CBLB (Cbl proto-oncogene B)
- BABAM2 (BRISC and BRCA1 A complex member 2)
- MEIS3P1 (Meis homeobox 3 pseudogene 1)
- PPIA (peptidylprolyl isomerase A)
- HNRNPA3 (heterogeneous nuclear ribonucleoprotein A3)
- KIF22 (kinesin family member 22)
- KCNH6 (potassium voltage-gated channel subfamily H member 6)
- TG (thyroglobulin)
- PHC1 (polyhomeotic homolog 1)
- TGM2 (transglutaminase 2)
- NOX1 (NADPH oxidase 1)
- ITGA2B (integrin subunit alpha 2b)
- ZNF83 (zinc finger protein 83)
- NPAS1 (neuronal PAS domain protein 1)
- KHDRBS3 (KH RNA binding domain containing, signal transduction associated 3)
- ADSL (adenylosuccinate lyase)
- IGFALS (insulin like growth factor binding protein acid labile subunit)
- MTMR7 (myotubularin related protein 7)
- BEGAIN (brain enriched guanylate kinase associated)
- CD47 (CD47 molecule)

Down-regulated or lower (165):
ABCA5, ABCA6, ABCD2, ABCF1, ABCF2, ABLIM1, ACTB, ADAM11, ADAM22, ADCK2, ADCY10, ADCY2, ADH5, AGPAT4, AGRP, AICDA, AK2, AKAP13, AKT3, ALOX12, ALX3, AMACR, AMDHD2, AMIGO2, ANGPTL2,
ANKRD10, ANKRD55, ANO2, ANXA11, ANXA5, AOX1, APEH, APOM, AQP1, AQP4, AQP8, ARHGAP25, ARID5B, ARL1, ARL4D, ASMTL-AS1, AUH, AUP1, AURKA, BCAT2, BHLHE40, BIN3-IT1, C11orf71, C12orf43, C3,
CACNA1I, CALM1, CAMK1G, CARMIL1, CASP3, CCDC59, CCL5, CCN2, CCND3, CCNT2, CCR9, CCT8, CD6, CD84, CDC25B, CDHR1, CENPI, CFLAR, CHIC2, CLK4, COIL, COL10A1, COL6A1, COL9A2, COPS8,
CTRL, CUL9, CYP27B1, CYP3A43, DAP, DAXX, DEPDC5, DKC1, DMAC2L, DNAJA3, DNAJC4, DNAL4, ECD, EDNRB, EED, EGFR, ELAC1, EML3, ERAP1, ERLIN1, FAM149B1, FAM162A, FAM174B, FBXL6, FCHSD2,
FDFT1, FKBP4, FLOT1, FMO2, FOXC2, FTCD, GALNT7, GOLGA2, GTF2E2, GTF3C5, GUCA1A, HADHA, HAND2, HDGFL3, HIKESHI, HLA-C, HROB, HSF1, ICAM1, ICAM3, INAVA, ITGB3BP, JADE2, JMJD6, JPT2,
KIF14, KLF9, KLHL21, LIPA, LPGAT1, MAP2K5, MAPKAPK2, METRN, MYRF, NNT, NPC1, PAXBP1, PCM1, PHGDH, PHKB, PRCP, PRPF31, PSMD2, PTK2B, PTPRK, RAB3GAP1, RAC2, RECK, RFC2, RHOV,
RPN1, SFN, SGCB, SH3BP5, SKIC2, SMNDC1, SORBS3, SPAG7, SQOR, STAT3, STAT5B, TMCO1, USP14, WASHC5, ZNF586
